Organism: Homo sapiens
Source: Harmonizome dataset CMAP Signatures of Differentially Expressed Genes for Small Molecules
Set type: small molecule perturbation
Association: gene-small molecule associations by differential expression of gene following small molecule perturbation
Measurement: gene expression by microarray

Increased expression (97):
- ACSL5 (acyl-CoA synthetase long chain family member 5)
- ADAM22 (ADAM metallopeptidase domain 22)
- ADAM3A (ADAM metallopeptidase domain 3A (pseudogene))
- AFDN (afadin, adherens junction formation factor)
- ALOX15B (arachidonate 15-lipoxygenase type B)
- ATXN2L (ataxin 2 like)
- BIRC7 (baculoviral IAP repeat containing 7)
- BLK (BLK proto-oncogene, Src family tyrosine kinase)
- BMP7 (bone morphogenetic protein 7)
- CASQ2 (calsequestrin 2)
- CCKAR (cholecystokinin A receptor)
- CDHR5 (cadherin related family member 5)
- CEACAM7 (CEA cell adhesion molecule 7)
- CNOT3 (CCR4-NOT transcription complex subunit 3)
- COL10A1 (collagen type X alpha 1 chain)
- CPN2 (carboxypeptidase N subunit 2)
- CTRC (chymotrypsin C)
- CWH43 (cell wall biogenesis 43 C-terminal homolog)
- DAPK2 (death associated protein kinase 2)
- DCC (DCC netrin 1 receptor)
- DDX4 (DEAD-box helicase 4)
- EDDM3B (epididymal protein 3B)
- EPO (erythropoietin)
- FAM30A (family with sequence similarity 30 member A)
- FGB (fibrinogen beta chain)
- FGF3 (fibroblast growth factor 3)
- FRMD4B (FERM domain containing 4B)
- GABBR2 (gamma-aminobutyric acid type B receptor subunit 2)
- HAMP (hepcidin antimicrobial peptide)
- HBB (hemoglobin subunit beta)
- HNF1B (HNF1 homeobox B)
- HOXB3 (homeobox B3)
- HOXD10 (homeobox D10)
- HROB (homologous recombination factor with OB-fold)
- HSPB6 (heat shock protein family B (small) member 6)
- ICA1 (islet cell autoantigen 1)
- IHH (Indian hedgehog signaling molecule)
- IL12B (interleukin 12B)
- IL16 (interleukin 16)
- INKA2 (inka box actin regulator 2)
- JUND (JunD proto-oncogene, AP-1 transcription factor subunit)
- KCND3 (potassium voltage-gated channel subfamily D member 3)
- KIF25 (kinesin family member 25)
- KIR2DS2 (killer cell immunoglobulin like receptor, two Ig domains and short cytoplasmic tail 2)
- KL (klotho)
- KLK3 (kallikrein related peptidase 3)
- KRT32 (keratin 32)
- KSR1 (kinase suppressor of ras 1)
- LILRB3 (leukocyte immunoglobulin like receptor B3)
- LLPH (LLP homolog, long-term synaptic facilitation factor)
- LYZ (lysozyme)
- MDM2 (MDM2 proto-oncogene)
- MPPE1 (metallophosphoesterase 1)
- NEURL1 (neuralized E3 ubiquitin protein ligase 1)
- NFKBIB (NFKB inhibitor beta)
- NMUR1 (neuromedin U receptor 1)
- NPIPB15 (nuclear pore complex interacting protein family member B15)
- NR4A2 (nuclear receptor subfamily 4 group A member 2)
- NRG1 (neuregulin 1)
- NRP2 (neuropilin 2)
- PADI4 (peptidyl arginine deiminase 4)
- PDLIM5 (PDZ and LIM domain 5)
- PMP2 (peripheral myelin protein 2)
- PRAMEF10 (PRAME family member 10)
- PRLR (prolactin receptor)
- PYY (peptide YY)
- RAB36 (RAB36, member RAS oncogene family)
- RAD51B (RAD51 paralog B)
- RDH8 (retinol dehydrogenase 8)
- REG1A (regenerating family member 1 alpha)
- RGS1 (regulator of G protein signaling 1)
- RHBG (Rh family B glycoprotein)
- SCAND2P (SCAN domain containing 2 pseudogene)
- SH3PXD2A (SH3 and PX domains 2A)
- SLAMF7 (SLAM family member 7)
- SLC16A3 (solute carrier family 16 member 3)
- SLC22A7 (solute carrier family 22 member 7)
- SLC5A2 (solute carrier family 5 member 2)
- SMURF1 (SMAD specific E3 ubiquitin protein ligase 1)
- SNCG (synuclein gamma)
- ST14 (ST14 transmembrane serine protease matriptase)
- ST3GAL6 (ST3 beta-galactoside alpha-2,3-sialyltransferase 6)
- ST8SIA4 (ST8 alpha-N-acetyl-neuraminide alpha-2,8-sialyltransferase 4)
- SULT1E1 (sulfotransferase family 1E member 1)
- TAF1C (TATA-box binding protein associated factor, RNA polymerase I subunit C)
- TCL6 (T cell leukemia/lymphoma 6)
- TLN2 (talin 2)
- TNNT3 (troponin T3, fast skeletal type)
- TNS1 (tensin 1)
- TPSB2 (tryptase beta 2)
- TRPC7 (transient receptor potential cation channel subfamily C member 7)
- TSHR (thyroid stimulating hormone receptor)
- TSSK2 (testis specific serine kinase 2)
- UGT2B17 (UDP glucuronosyltransferase family 2 member B17)
- ZNF280A (zinc finger protein 280A)
- ZNF407 (zinc finger protein 407)
- ZNF440 (zinc finger protein 440)

Decreased expression (99):
ACKR3, AEN, ANKFY1, ARHGAP45, AXIN1, BAG4, BDNF, BGLAP, BOLA1, C3orf18, CASZ1, CBX7, CCDC88C, CLCN5, CLDN11, CNIH3, CRISPLD2, CSRNP3, CTSF, DDX31, DLK2, ERN2, FAM186A, FER, GCNT2,
GDAP1, GID4, GLDC, GLT8D2, GMEB1, GTF2I, HAUS6, HOXA1, IFI6, IFNAR1, IFT54, IKZF5, KPTN, LGR4, LIG4, MANBA, MAP4K2, MBTD1, MBTPS2, MCM3AP-AS1, MED23, METTL16, MGC12488, MPP3, MTR,
MYNN, NCS1, NDRG4, NUP62CL, OTUD3, PADI1, PAK3, PCOLCE, PECR, PHLDA3, PLA2G4A, PLA2G7, PLCD1, PLPPR4, PMCH, POM121, PPP4R3B, PRR14L, RGS17, RPL23AP32, RUNDC3B, SAMSN1, SERINC5, SETD6, SLC19A2,
SLC1A3, SLC35F6, SLC3A1, SLC46A3, ST3GAL5, STAG3, TAGLN3, TEDC2, TGDS, THRAP3, TMEM186, TMEM242, TUBA3C, TUT1, TXLNG, UBXN8, ZBTB44, ZCWPW1, ZNF10, ZNF286A, ZNF33B, ZNF34, ZNF350, ZNF668

Gene set: minoxidil-4216
